BRD-A19037878_trichostatin A_EFO27_6.0_h_10.0_um
Homo sapiens, Harmonizome dataset LINCS L1000 CMAP Signatures of Differentially Expressed Genes for Small Molecules

Set type: small molecule perturbation
Association: gene-small molecule associations by differential expression of gene following small molecule perturbation
Measurement: gene expression by L1000 assay

Increased expression (94):
1060P11.3, ABAT, ABCG2, ADD3, AGT, AKR1A1, AKR1B10, AKR1C3, ALDOB, ALDOC, ANKRD46, ARMCX2, ASS1, BBLN, C14orf132, CA2, CALM1, CDKN1A, CETN2, COL3A1, CORO1A, DAB2, DHRS2, DNAJB1, EPHX1,
FAM117A, G6PD, GAS6, GLRX, GUSBP11, H1-2, H2AC6, H2BC5, HERPUD1, HMGCS1, HPGD, HSPA1A, HSPA6, IDI1, IER5, IFIT1, IFT57, IGHM, IGKV1-5, IGKV4-1, IL17RB, INA, IQGAP1, ISYNA1, KCTD5,
MSMO1, NEAT1, NEBL, NEU1, NHERF1, NOSIP, NPC1, PAPSS2, PCSK1N, PLA2G15, PNMA2, PRSS2, RAB11FIP1, RAD9A, RCN3, RGCC, RGS1, RHOB, RIDA, ROGDI, S100A14, SATB1, SCPEP1, SERPINI1, SGK1,
SGPP1, SIGIRR, SLC1A1, SLC2A3, SRD5A1, SST, STX1A, STXBP1, TCFL5, THBS2, TIMP3, TOB1, TPSAB1, TPSB2, TST, TUBA1A, TUFT1, WIPI1, ZNF331

Decreased expression (97):
ADGRE5 ADIPOQ ALCAM ALDH1A3 ANP32B ATF5 AXL BASP1 BAZ1A C1R CD8A COL4A2 CXCL14 CYP1B1 DCLK1 DENND5A DKK1 DRAM1 DUSP4 ECPAS EGFR EIF2S3 ERBB2 ETS2 FABP4
FHL2 FLRT2 FOSL1 GALNT7 GBE1 GPR171 GRIA2 GYG1 HBB HOXC6 IDO1 KANK1 KCNE4 KEAP1 KRT14 LAMB3 LGR5 LOC100505650 MAFF MAP2K3 MAP4K4 MAPK1IP1L MDK MECOM MET
MGLL MLPH MMP7 MSMB MYC NIBAN1 NPY1R OBSL1 PAX8 PHLDA1 PLK1 PPARG PTPN12 PTX3 RAD23B RCN1 S100A2 SAP30 SEMA3C SERPINB5 SFRP1 SIAH2 SLC7A1 SMAD3 SMS
SOX17 SUV39H1 TACSTD2 TARP TBL1XR1 TBX3 TCIM TFF1 TGFBI TGIF1 TIMM9 TLCD3A TM4SF1 TNC TNFRSF9 TRIM14 TSC22D1 TSPAN8 USP13 USP22 WEE1 ZNF586
